Gene list: Dexamethasone Embryonic hypothalamic progenitor-stem cells - Male 100 nM 4 hrs GSE55113
Species: Mus musculus
Database: Enrichr library RNA-Seq Disease Gene and Drug Signatures from GEO
Study: GSE55113
Set type: genes differentially expressed between conditions of a GEO RNA-seq study
Resource: http://www.ncbi.nlm.nih.gov/geo/

Up-regulated or higher (494):
Stard7, Fam107a, Fkbp5, Mertk, Top2a, Rpl24, Bzw1, Pkd1, Nedd9, Rpl4, Gpt2, Cct2, Rpl14, Tmem229b, Ssr3, Arhgap35, Rps23-ps1, Ppp1r3c, Cd109, Psap, H4c12, Rps13, Pgam1, Rbm39, Ddit4,
Tuba1b, Rps3, Paics, Plcd4, Rack1, Rpl36a, Ddb1, Adamts9, Gfpt2, Ndfip1, Nek7, Ttc3, Btf3, Abcg2, Calcrl, Atp5pb, Cdh20, Prps2, Lamc1, Zfp281, Lamp1, Rps3a1, Asph, Prss23, Eif4a2,
Etv5, Rps25, Tmed7, H1f4, Rab10, Klf13, Klhl9, Pttg1ip, Clic4, Ckap5, Vdac3, Rpl10, Rpl13, Stt3b, Fdps, Rrm1, Eif4g2, Eef1b2, Ybx1, Kpna2, S100a10, Meis1, Ttyh3, H2bc12, Rpl38,
Morf4l2, Rab31, Sumo2, Amotl1, Itgb8, Slc38a2, Ctnnb1, Serpine2, Thra, Calr, Zeb1, Rps4x, Cspg4, Sdc4, Oxr1, Cpe, Slc25a5, Rps27, Hspd1, Zbtb16, Hsd17b4, Rps21, Iqgap2, Eef2, Atp5f1c,
Sub1, Sap30, Rdx, Smc5, Lamp2, Eif2s3x, Rps27l, Atp5f1a, Mdh1, Rpl18, Map2, Ndufc2, Olfm2, Atp5po, Cyp51, Acly, Mfhas1, Yme1l1, Lin7c, Atp5f1b, Pgpep1, Aldoc, Olig1, Ccdc141, Hspa8,
Ppp1r14b, Smad5, Rps15, H3f3a, Ak3, Eif5, Glud1, Sox4, Abce1, Smox, Calm3, H4c8, Tmem106b, Fbln2, Pank3, Hspa9, Hmgb1, Rpl9, Rplp0, mt-Nd3, Ctsd, Fgfr3, Bnip3l, H3f3b, Cdkn1a,
H2bc3, Gna13, Akr1a1, Dusp6, Bcl2l1, Rpl19, Cdk4, Mbnl2, Rps9, Tiparp, Rhob, Gm10053, Rpl10a, Rps15a, H4c17, Maged1, Map7d2, Rps23, Nedd4, Rpn2, Gstm1, Phgdh, Hnrnpf, Rpl21, Rps26,
Ldha, Abhd17b, H3c2, Plod2, Rps20, Gm29216, Cltc, Eif4e, Rbbp7, Csnk1a1, Fabp5, Gmfb, H4c4, Paqr8, Nras, Ccnb1, Lrrc58, Gpm6a, Stag2, Prdx6, Vps35, Cct7, Gdi2, Eif4b, Ftl1,
Fyn, Kif1b, Lgalsl, Nbr1, Lfng, Rpl11, mt-Co1, Tspan3, Pfn2, Rpl34, Mxd4, Sdcbp, Cox4i1, Ubb, Canx, Rps27a, Rps17, Coro1c, Txn1, Sox8, mt-Co3, Rps18, Tsc22d3, Eno1, Msmo1,
Naca, Srsf3, Arhgap18, Cct3, Prdx2, Crot, Dclk1, Rpl30, Ubc, Ephx1, Rpl39, Tmsb4x, Rps11, Aplp2, Rtcb, Fat4, Ipo7, Rps7-ps3, Prc1, Rpl22, Pkm, Lims1, Serp1, Mfsd2a, Trim9,
Klf9, Aco2, H1f3, Pebp1, Rpl8, Lifr, Peg3, Sh3bgrl, Gpbp1, Pou3f3, Rpl41, Eif4h, P4hb, Nfkbia, Pdha1, Rplp1, Mat2a, Sptan1, Rps12-ps3, Ndufs2, Tpm4, Cab39, Igfbp3, Smarca5, Nudt4,
Fbh1, Itm2b, Ptma, Apoe, Ncald, Bmpr1a, Prdx1, Golm1, Csde1, Gm15500, Hnrnpk, Zhx3, Rps24, Slc25a4, Rpl37a, Ckb, Ccng1, Sf3b1, Rpsa-ps10, Tpi1, Mgll, Tm9sf3, H2az1, Gnas, Rpl27a,
Cox7a2l, Ppib, Ube2d3, Tkt, Ptn, Dynlt1b, Pik3c2a, Trp53inp1, Bbx, Ppia, Limd1, Rps2, H2bc18, Calu, Gm28661, Tnks2, Arhgap5, Rfx4, Ptk2b, Tomm70a, Rpl31, Rpl7a, Dynlt1f, Ube3a, Per1,
Tsc22d1, Zfp24, Idh2, Chd9, Hspa5, Mt2, Cd81, Mapre1, Anapc5, Rps29, Kank1, H1f5, Ppp2ca, Pea15a, Calm1, Idh1, Rhou, Erf, Rps19, Sesn1, Msi2, Ywhaq, Srsf1, Psma3, Pik3r1,
Trim35, Exoc5, Dbi, Eif4a1, Peg10, Rps14, Timp4, Mt1, Gm8355, Tnik, Capza1, Bcat1, Arl6ip1, Vapa, Gpi1, Cct8, Eef1a1, Rpl35rt, Cnbp, Tnpo1, Ptprj, Cbx5, Acat1, Tomm20, Lpin1,
Rps6, Gm10275, Erbin, Tmod2, Glul, Rpl17, Qki, Galnt16, Ttyh1, Bpnt2, Washc2, Selenop, Uba52, Rps8, Hacd3, Rpl32, Errfi1, Zfp207, Arhgap29, Scd2, Arhgap31, Acsbg1, Spire1, Pgk1, Hsp90ab1,
Clasp2, Spred1, Cav1, Bsg, Tbl1x, Rpsa, Eif3e, Tnfrsf21, Idi1, Rpl23a-ps3, Rpl23a, H2bc7, Cbx3, Ccna2, Csnk2a1, Kif5b, H2bc8, Sbf2, Nme2, Rpl5, Rps28, Lars2, Ccser2, Rpl23, Rpl13a, Rpl3,
Tmpo, Lrrc8a, Gm28437, Camsap2, Cfl1, Actb, Dstn, Eif1ax, Ccdc107, Ran, Akap12, Pcna, H1f2, Rhoj, Gria2, Megf9, Rpl26, Cct5, Rps5, Ahcyl1, Gapdh, Tns3, Chst2, Rapgef2, H2bc6,
Eef1g, Eef1d, Rpl15, Cox7c, Npm1, Acsl3, Skp1, Ank2, Irf2bp2, Rpl7, Vcan, H4c3, Matr3, Rpl35a, Kdm7a, Agt, Cdc42, Psat1, Atp1a2, Slc1a3, Top2b, Bclaf1, Mark3, Fabp7, Ptpn13,
Dgkz, Arhgap12, Gfap, Hip1, Azin1, Ndrg2, Tubb5, Gpm6b, Golph3, Oxct1, Cst3, Aldoa, Zkscan1, Npc2, Rpl6, Tcp1, Klhl13, Nono

Down-regulated or lower (497):
Jcad, Abhd2, Abtb2, Actg1, Actn4, Adam10, Adam19, Adcyap1r1, Adgrg1, Adgrl2, Adgrv1, Afdn, Ago2, Agrn, Aif1l, Aldh1a3, Anapc2, Ankhd1, Ankrd28, Ankrd50, Ankrd52, Ano6, Anp32b, Anp32e, Anxa2,
Ap3m2, Apc, App, Appbp2, Arf3, Arf6, Arhgap11a, Arhgap32, Arhgdia, Arhgef26, Arhgef7, Arid1a, Arl4a, Arl4c, Armcx2, Armcx4, Ash1l, Asxl1, Atf7ip, Atp10a, Atp2a2, Atxn2, B4galt6, Bcl2, Bcr,
Bhlhe40, Bmpr2, Bptf, Btbd17, C1galt1, Cracd, Cad, Cand2, Cap2, Capzb, Cavin1, Cbarp, Cbx6, Ccar1, Ccdc88c, Ccnd2, Cd44, Cd63, Cd93, Cdc42ep1, Cdc42se2, Cdh10, Cdh11, Cdk17, Cdk5rap2,
Celf1, Celf2, Cenpf, Chd1, Chd4, Chml, Chrdl1, Chst11, Chst3, Chsy1, Clcn3, Cldnd1, Clic1, Clint1, Cnn3, Cnot1, Cnot6, Col11a1, Col18a1, Col4a5, Cplx2, Cpt1a, Crkl, Csmd2, Cttn,
Cttnbp2nl, Cx3cl1, Cxadr, Cxxc5, Dclk2, Ddit4l, Ddr1, Ddx21, Ddx46, Ddx6, Dennd4a, Dgkk, Dhh, Dhx9, Diras2, Dnajc13, Dnmt1, Dnmt3a, Dpysl3, Dtx4, Dync1h1, Eeig2, Eftud2, Egfr, Egr1,
Eif1, Eif3a, Eif3b, Eif4g1, Eif5b, Elavl1, Ep400, Epb41l4a, Epn2, Eps8, Ermp1, Ets1, Etv6, Extl3, Fads2, Fam107b, Fasn, Fat1, Fbl, Fbn2, Fbxo32, Fgfr2, Fgfrl1, Flnb, Fn1,
Fnbp1, Fosl2, Fscn1, Fus, Fzd9, Gab1, Gabbr1, Gabrb3, Galnt10, Gap43, Gatad2a, Gcn1, Gdf11, Gfpt1, Csnk2a1-ps3, GM10718, GM10800, GM10801, Gm20716, Zbed6, Gnai2, Gnb1, Golga7b, Golim4, Hbegf,
Hcfc1, Hdac5, Hdac9, Hdlbp, Hes5, Hif1an, Hmga1, Hnrnpa0, Hnrnpa1, Hnrnpa2b1, Hnrnpa3, Hnrnpd, Hnrnpl, Hnrnpu, Hnrnpul2, Hsph1, Huwe1, Hycc1, Id3, Iffo2, Il1rap, Ildr2, Inka2, Iqgap1, Irf2bpl,
Irs1, Itga6, Itga7, Jag1, Jun, Kat2a, Kat6a, Kcmf1, Kcna2, Kcnip3, Kcnk3, Kdm3b, Kif13a, Kif21b, Kirrel1, Klf10, Klf7, Klhl23, Kmt2a, Kmt2c, Kmt2d, Kmt5a, Kpna3, Kpnb1, Lama1,
Lama5, Larp1, Lasp1, Lgals1, Lig1, Limk2, Lmna, Lmnb1, Lmo1, Lratd1, Lratd2, Lrig1, Lrrc8b, Lrrfip1, Lrrn3, Lrrtm2, Magi1, Map1b, Map7d1, Mapk1ip1l, Mapk7, Mapk8ip1, Mbd3, Mcm2, Mdc1,
Mdh2, Mdn1, Mef2c, Meis2, Mest, Metrn, Mex3a, Mfap3l, Mid1ip1, Midn, Mims1, Mki67, Mrpl12, Mrps6, Msi1, Msn, mt-Atp6, mt-Cytb, mt-Nd1, mt-Nd2, mt-Nd4, mt-Nd5, Mtmr11, Mtss1, Mtss2,
Mybbp1a, Mybl1, Myc, Myh10, Myh9, Myo10, Myo5a, Myo9b, N4bp1, Naa15, Naa50, Nacc2, Nap1l1, Nav2, Ncan, Ncor2, Nes, Neto2, Nf1, Nfe2l1, Nfe2l2, Nfib, Nfix, Nfya, Nisch,
Nkx2-2, Nlgn3, Nmt2, Noc2l, Nolc1, Notch3, Nova1, Nptx1, Ca2, Nr3c1, Nrep, Nrp1, Nsd2, Nucleolin, Numa1, Nup98, Nus1, Olig2, Otud4, P2rx7, Pabpc1, Pals1, Pbx1, Pbxip1, Pcbp1,
Pcdh10, Pcdh7, Pcdhac2, Pcdhgc3, Pdcd6ip, Pde1b, Pde3a, Pdlim4, Pdlim5, Pfkp, Pgam1-ps2, Phldb1, Phyhipl, Pigt, Pja2, Plec, Plk2, Plpp3, Plxna1, Plxna2, Ppig, Ppip5k2, Ppm1g, Ppp1r12a, Pprc1,
Prex1, Prkacb, Prkar1a, Prmt1, Prpf8, Prrc2a, Prrc2b, Prrc2c, Prrx1, Ptbp1, Ptch1, Ptpn14, Ptpro, Ptprs, Pum2, Pxdn, Rab3gap2, Rab8b, Rap2b, Rasa3, Rasal2, Rassf3, Rcc2, Rgs20, Rgs7bp,
Rimklb, Rnf122, Rnf145, Rnf19b, Rnft1, Robo1, Rock2, Rorb, Rprm, Rps6ka3, Rtn4, S1pr1, Safb, Sall2, Scrn1, Sdc3, Sema3a, Sema6a, Sema6d, Serpinh1, Sez6, Sf1, Sf3b4, Sgk1, Sgpl1,
Slc22a23, Slc25a25, Slc39a6, Slc4a7, Slc5a3, Slc6a11, Slc7a1, Slitrk2, Smarcc1, Snapc2, Snx27, Sorcs2, Sox11, Sox2, Sox21, Sox9, Spata13, Specc1, Spp1, Spry2, Spry4, Sptbn1, Srcap, Srebf2, Srgap2,
Srrm1, Srrm2, St6gal2, Stat3, Stk40, Sulf2, Syncrip, Syne2, Synj2, Syt11, Syt4, Sytl2, Taf9, Tagln2, Tardbp, Tcf4, Tenm3, Tet3, Tgs1, Timp3, Tjp1, Tjp2, Tle4, Tln1, Tmed10,
Tmem47, Tnc, Tnfaip1, Tnfrsf12a, Tnfrsf19, Tnrc18, Tnrc6b, Tpm1, Traf3, Trib2, Tril, Trim47, Trim66, Trp53bp1, Trrap, Tspan7, Tuba1a, Tubb2b, Tubb6, Uaca, Ubap2l, Ubqln2, Ubqln4, Ubr4, Uso1,
Usp10, Usp34, Vim, Vkorc1l1, Wdfy3, Wdr1, Wnt5a, Wnt7a, Wnt7b, Wsb1, Ywhab, Ywhae, Ywhag, Ywhah, Ywhaz, Zfp365, Zfp36l1, Zmiz1, Zfp326, Zfp462, Znrf2, Zyx
